STX5
Homo sapiens, Harmonizome dataset CM4AI KOLF21J CRISPRi Gene Perturbation Atlas

syntaxin 5. This gene encodes a member of the syntaxin or t-SNARE (target-SNAP receptor) family. These proteins are found on cell membranes and serve as the targets for v-SNAREs (vesicle-SNAP receptors), permitting specific synaptic vesicle docking and fusion. The encoded protein regulates endoplasmic reticulum to Golgi transport and plays a critical role in autophagy. Autoantibodies targeting the encoded protein may be a diagnostic marker for endometriosis. Alternatively spliced transcript variants encoding multiple isoforms have been observed for this gene. [provided by RefSeq, Sep 2011] (NCBI Entrez Gene Database, 6811)

Set type: gene perturbation
Association: gene-gene perturbation associations by differential expression of gene A following perturbation of gene B
Measurement: gene expression by RNA-seq

Increased expression (287):
GDF5, OR4D1, RPL3L, MTNR1A, CD53, CA7, SVEP1, CSGALNACT1, OPRK1, PAPOLB, TMEM190, FGF16, FIBIN, HPCAL4, OTX1, CYS1, MAB21L3, ACTR2, GALP, AANAT, ARHGDIG, KYNU, CFAP119, INKA1, WWC1,
LURAP1L, ACOX2, NAT2, LCN10, IDI2, PGBD4, MGAT4B, FBXL16, IZUMO3, FAM167A, SLC46A1, ADGRE5, SIX1, RNF17, SPINK4, SPAM1, SLFN11, MVK, KLRC3, EQTN, GLS2, MS4A4E, ZNF749, SCG2, GPR52,
STKLD1, CST11, CD160, SYDE1, GUCY2F, ZNF556, TMEM175, HCST, ZSCAN22, ARRDC2, KCNIP2, TTLL9, MAGED4, CCDC30, NUDT18, COL15A1, BAAT, ARSI, UPB1, SYNPO2L, GJB4, MBD3L3, PAX5, CACNA1I, XCL1,
OPRL1, KDM6B, VAMP5, SP7, TRPV3, SPINK14, SPMIP9, VGLL2, MYH8, FMO3, PDF, CEACAM5, GIPR, ANO3, ANO1, TMPRSS4, ACSL6, USP44, ASB2, BCO2, RAX2, MCHR2, DNAAF19, ERLN, PRRT1B,
PNMA8C, INSYN1, LY6L, GSTT4, INSYN2B, CCDC198, SQOR, FZR1, CEP162, YPEL5, LAMA4, RNF183, TUBA4B, IL31RA, CYP2F1, PTPRB, PRB3, SLC35D3, CAPN14, ACOT4, IL12RB1, TXLNA, COX7A1, ARFGAP3, OR2A7,
TMEM14B, CALCA, ARHGAP9, LRRN4CL, TOX2, ABCB11, GDF3, OR10AG1, GLIPR1L2, SPDYC, APOBEC4, TIFA, NPNT, TMCO4, NR1I2, FAM178B, XPNPEP2, PRSS50, UBQLNL, GRK7, DPRX, CXCR4, PKHD1L1, SLC7A9, HPX,
SLC52A2, FAM177B, AKNAD1, CPA2, TRIM55, GABRR3, CEBPA, KCNA6, CEACAM19, CHRFAM7A, KRT14, APOB, ENDOU, FNDC9, CCL27, KIF21A, GNA15, GAB3, CLC, IGFBP3, ERICH5, RUMY3, LYL1, IFIT1B, PSG3,
LOXHD1, RASA4, HLA-G, CITED1, SERPINB3, OPTC, KCNA1, KCNA5, AOC2, ABI1, ZNF831, TMEM164, LHX8, AOAH, RGCC, TMEM132E, P2RX2, MRPL14, MDGA1, LENEP, MESP1, FGB, RASL11A, NT5DC4, PLAC8,
SDS, NT5C1B, GOLGA8K, TREML1, TECTB, NKD2, GRM2, AMIGO3, CD38, PITX3, IRX5, CORIN, SLC4A9, PSMA8, FCAR, SVIL, DNAH2, IL18R1, NT5E, B3GNT3, B3GNT6, MMP20, FAM216B, BFSP2, CAPS,
CPLX1, TMC8, FAM110D, RNF39, PRR29, CIB4, PARP15, PTGDR, DISP2, ANKRD33, SLC37A2, SLITRK6, REEP1, TRPM2, PURB, BATF2, PIK3C2G, DAND5, IER5L, PPDPF, PPEF1, COPE, BTNL2, CCDC60, DFFA,
PPP1R35, WDR81, PREPL, REEP6, BRCA2, SESN3, LBR, MCTS1, HNRNPLL, SCARF2, ABCG2, TXK, CREG2, PPP2R3A, USP32, CDON, CHMP7, UGT8, MTCL2, COMMD5, KIF1A, TANGO6, BUB1, ZNF250, SEPHS2,
PRPSAP1, CHD9NB, IFT43, B3GALT5, ZUP1, DENR, ABHD6, TAX1BP3, PIP4P2, PLIN3, ALKBH1, SLC38A7

Decreased expression (180):
DPH1, BAZ1B, ZIC1, CHEK1, TBC1D9, GCN1, LY6G5B, TBX19, ZNF723, MKI67, SNPH, RPL23A, OXTR, TRIM73, SCAF4, GALNT16, MFAP1, XKR9, AIFM3, ZSCAN25, RAB21, TICAM2, SAP25, GEMIN5, DNAH1,
TNMD, SGCG, ZNF804A, TNFSF4, CTPS2, CX3CR1, MYRFL, ZNF311, PCDHGB3, C17orf113, PBRM1, AP1G2, ACSL5, PRRC2C, TKFC, FKBP6, TMOD2, CCDC9B, H2BC18, HID1, L1CAM, PPIL6, MAP7D2, AP5S1, AP1B1,
ACOT6, CAPN15, CAPN11, IL1RAPL1, CACNA1G, TNFRSF18, HCN2, CCDC194, RBSN, PRIM2, VILL, EAF2, ISL1, MAP1LC3B2, CDH23, ZNF789, MTPAP, FOXP4, CIMAP3, CRISPLD1, WWC2, IL1A, SLC35F6, FCF1, DCAF12L2,
LIN28A, C17orf107, ADGRA2, CNBD1, CPN1, CCDC78, FKBP14, XPO5, EXO1, STXBP2, KDM2A, RAB35, ZNF490, LHPP, ZNF529, BBLN, PCNP, TFAP4, P3H3, CCDC102A, CRY2, CHD1L, ALX3, NIPAL2, NR3C2,
HERC6, CTDSP1, IRF2BP1, RBM11, SCAPER, ATRX, RBM47, FKBP8, DPY19L3, ECSCR, NBPF15, CCDC14, PHF21B, CARM1, MZT2A, AMBRA1, HSD11B2, SREK1, HTR7, BLMH, DDX54, SP110, MARVELD1, TGFBI, F2RL1,
BCL6B, RGN, MAPT, CTRL, CARMIL3, MYBPC1, ASB16, ANKRD7, NANOGP8, WDR26, AVEN, AARD, HECTD4, MPC2, PLA2G3, SCRN3, ZNF468, ZFPM1, MATCAP1, FZD2, TBC1D31, POLI, KCNN3, PTGR2, DIAPH1,
KCNK2, KCTD11, TMEM221, RGPD8, NDST2, CYB561D1, FTO, GABBR2, SNAP91, ZFP3, CFAP44, NUP98, TRIM47, SOAT1, GPR183, AAGAB, HTR1E, OPTN, TRA2B, PRKAB1, GPRIN2, TMSB10, TSPYL2, LARP7, ANOS1,
GSR, RCHY1, BEND7, TIMM10B, RNF150
